Gene list: Triamcinolone_CHP-212
Species: Homo sapiens
Database: Harmonizome dataset Tahoe Therapeutics Tahoe 100M Perturbation Atlas
Description: Triamcinolone perturbation in CHP-212 cell line (Tahoe Therapeutics)
Set type: drug perturbation
Association: gene-drug perturbation associations by differential expression of gene following drug perturbation
Measurement: gene expression by RNA-seq

Increased expression (100):
- IGF2 (insulin like growth factor 2)
- ANTXR1 (ANTXR cell adhesion molecule 1)
- EEF2 (eukaryotic translation elongation factor 2)
- VEGFA (vascular endothelial growth factor A)
- PLAT (plasminogen activator, tissue type)
- CEMIP (cell migration inducing hyaluronidase 1)
- ACTN1 (actinin alpha 1)
- HSPA8 (heat shock protein family A (Hsp70) member 8)
- MACF1 (microtubule actin crosslinking factor 1)
- PTPRE (protein tyrosine phosphatase receptor type E)
- CTSB (cathepsin B)
- PCBP3 (poly(rC) binding protein 3)
- COL18A1 (collagen type XVIII alpha 1 chain)
- MYH9 (myosin heavy chain 9)
- PPFIBP1 (PPFIB scaffold protein 1)
- RABGAP1L (RAB GTPase activating protein 1 like)
- DYRK1A (dual specificity tyrosine phosphorylation regulated kinase 1A)
- LUC7L3 (LUC7 like 3 pre-mRNA splicing factor)
- PRKAR1A (protein kinase cAMP-dependent type I regulatory subunit alpha)
- RET (ret proto-oncogene)
- HNRNPA1 (heterogeneous nuclear ribonucleoprotein A1)
- SYTL3 (synaptotagmin like 3)
- PRRC2B (proline rich coiled-coil 2B)
- AKAP9 (A-kinase anchoring protein 9)
- FLNB (filamin B)
- RGS4 (regulator of G protein signaling 4)
- PUM3 (pumilio RNA binding family member 3)
- ARHGAP9 (Rho GTPase activating protein 9)
- CEP250 (centrosomal protein 250)
- SLCO4A1 (solute carrier organic anion transporter family member 4A1)
- NONO (non-POU domain containing octamer binding)
- IMMP2L (inner mitochondrial membrane peptidase subunit 2)
- BPTF (bromodomain PHD finger transcription factor)
- EEF1A1 (eukaryotic translation elongation factor 1 alpha 1)
- SEPTIN9 (septin 9)
- PDGFRB (platelet derived growth factor receptor beta)
- RPL36 (ribosomal protein L36)
- HUWE1 (HECT, UBA and WWE domain containing E3 ubiquitin protein ligase 1)
- UNC5B (unc-5 netrin receptor B)
- SMAD3 (SMAD family member 3)
- HMGA2 (high mobility group AT-hook 2)
- SLC25A37 (solute carrier family 25 member 37)
- NCOR2 (nuclear receptor corepressor 2)
- RNASE12 (ribonuclease A family member 12 (inactive))
- PLEKHA4 (pleckstrin homology domain containing A4)
- DNMBP (dynamin binding protein)
- SMURF2 (SMAD specific E3 ubiquitin protein ligase 2)
- PHC2 (polyhomeotic homolog 2)
- CUL3 (cullin 3)
- SAMD4B (sterile alpha motif domain containing 4B)
- KMT2D (lysine methyltransferase 2D)
- PLEC (plectin)
- GIGYF2 (GRB10 interacting GYF protein 2)
- MEF2A (myocyte enhancer factor 2A)
- EIF4G1 (eukaryotic translation initiation factor 4 gamma 1)
- CSNK1A1 (casein kinase 1 alpha 1)
- AGAP1 (ArfGAP with GTPase domain, ankyrin repeat and PH domain 1)
- MYCN (MYCN proto-oncogene, bHLH transcription factor)
- CDH2 (cadherin 2)
- EGFR (epidermal growth factor receptor)
- AKAP12 (A-kinase anchoring protein 12)
- MYO6 (myosin VI)
- SVIL (supervillin)
- TJP1 (tight junction protein 1)
- TRPA1 (transient receptor potential cation channel subfamily A member 1)
- CAMK1D (calcium/calmodulin dependent protein kinase ID)
- COL4A2 (collagen type IV alpha 2 chain)
- SPOP (speckle type BTB/POZ protein)
- RPL3 (ribosomal protein L3)
- GOLGB1 (golgin B1)
- SMYD3 (SET and MYND domain containing 3)
- MSI2 (musashi RNA binding protein 2)
- ITGA2 (integrin subunit alpha 2)
- EPAS1 (endothelial PAS domain protein 1)
- DDX5 (DEAD-box helicase 5)
- RAB7A (RAB7A, member RAS oncogene family)
- NEO1 (neogenin 1)
- NFE2L1 (NFE2 like bZIP transcription factor 1)
- AAK1 (AP2 associated kinase 1)
- MCL1 (MCL1 apoptosis regulator, BCL2 family member)
- KHDRBS3 (KH RNA binding domain containing, signal transduction associated 3)
- TBC1D8 (TBC1 domain family member 8)
- PITPNC1 (phosphatidylinositol transfer protein cytoplasmic 1)
- CAB39 (calcium binding protein 39)
- ELOF1 (elongation factor 1)
- EP300 (EP300 lysine acetyltransferase)
- MT2A (metallothionein 2A)
- NFAT5 (nuclear factor of activated T cells 5)
- BRWD3 (bromodomain and WD repeat domain containing 3)
- PPP1R9B (protein phosphatase 1 regulatory subunit 9B)
- RPL30 (ribosomal protein L30)
- PEAK1 (pseudopodium enriched atypical kinase 1)
- STAT3 (signal transducer and activator of transcription 3)
- FHIT (fragile histidine triad diadenosine triphosphatase)
- TEAD1 (TEA domain transcription factor 1)
- ZNF609 (zinc finger protein 609)
- NFKB1 (nuclear factor kappa B subunit 1)
- TFPI (tissue factor pathway inhibitor)
- SRSF6 (serine and arginine rich splicing factor 6)
- ATP1A4 (ATPase Na+/K+ transporting subunit alpha 4)

Decreased expression (100):
DDX1, GAPDH, VIM, LSAMP, MEIS2, TOP2A, VCL, HSPA5, FMN1, HSP90B1, COL3A1, MBD5, EXT1, HSP90AA1, RBMS3, PTMA, REV3L, TCF7L2, NREP, SYT1, STARD4, HELZ, RBPJ, TRIB2, MAPK10,
RPS6, PTPN13, SCD, MAP1B, ZNF292, VMP1, NCAM2, NPEPPS, TPT1, CENPF, DTNA, TENT5A, RPS24, NUCKS1, SOS1, DLC1, GOLGA4, PKM, GREM2, P4HA1, PCDH15, CDH10, SLC8A1, TPM4, MARCHF6,
TAF1D, ZSWIM6, HILPDA, OGA, RPLP1, SCLT1, FNBP1, CPED1, CCDC47, LRP1B, IRF2BP2, NAMPT, CACNA2D1, LCORL, RPL34, MDM2, FRMD4A, RNF150, PRR11, COL1A1, IGF1R, PIK3C2G, NDRG1, AOPEP, CNOT2,
GPBP1, SLITRK6, GNAS, RNF24, HMGB2, IL1RAPL1, PLEKHA5, BCAT1, DACH2, S100A6, RPS19, P4HB, RPL32, ASPM, LRFN5, ADGRB3, TLK2, GLG1, ENAH, MBNL1, LDHA, PHLDA1, CADM1, SEPTIN2, MMP16
